BF-13-HM71_0.01uM
Homo sapiens, Harmonizome dataset NIBR DRUG-seq U2OS MoA Box Gene Expression Profiles

Dose=0.01uM, 5-chloro-2-N-[4-[4-(4-methylpiperazin-1-yl)piperidin-1-yl]-2-propan-2-yloxyphenyl]-4-N-(2-propan-2-ylsulfonylphenyl)pyrimidine-2,4-diamine, ALK Inhibitors targeting ALK (Novartis, 59737752)

Link: https://pubchem.ncbi.nlm.nih.gov/compound/59737752
Set type: drug perturbation
Association: gene-drug perturbation associations by differential expression of gene following drug perturbation
Measurement: gene expression by RNA-seq

Increased expression (4):
PPDPF, RPL31, PSMD12, PGP

Decreased expression (2):
- EMC10 (ER membrane protein complex subunit 10)
- EID2 (EP300 interacting inhibitor of differentiation 2)
